Set: TPT1
Organism: Homo sapiens
Source: Harmonizome dataset CM4AI KOLF21J CRISPRi Gene Perturbation Atlas
Set type: gene perturbation
Association: gene-gene perturbation associations by differential expression of gene A following perturbation of gene B
Measurement: gene expression by RNA-seq
tumor protein, translationally-controlled 1.  (NCBI Entrez Gene Database, 7178)

Increased expression (221):
PRTFDC1, CLEC19A, WT1, GJB4, PAX6, PAX5, LILRB4, LRG1, KCNMB1, FLII, PEAR1, GLYAT, HES3, SLC6A2, FAM180A, EGFR, SLC26A9, SPAM1, PRELP, BTC, CRB1, HES5, VAMP8, SLC39A4, DIO3,
PODNL1, MPP4, HIC1, EVPL, GRIFIN, SPAG6, CYP4A22, CCDC83, MISP, NPIPA8, TMEM121, UNC45B, CXCL1, POSTN, NOTUM, UBA7, KCNE1, CRIP1, DLL4, ADAT3, PCDHGA12, SPMIP10, GOLGA6L7, TMOD4, MCHR1,
AVPR1A, CAPN9, LRTM3, CYP21A2, MGAT4D, ASB9, IRAG2, CCDC187, CFAP141, SPMIP2, FAM237A, ADAMTSL4-AS2, NHERF4, CIMAP1D, TMT1B, SPAAR, H4C14, H2BW1, DOK7, RAB36, PTPRH, IL12RB1, FPR2, RAET1E, ATP6V1B1,
TMEM212, TMPRSS11E, LAPTM5, CST11, TUBA3D, VSX2, AGT, TSPAN1, OR51M1, GATA3, MYO18B, STARD6, PGA5, GLIPR1L2, CDSN, PRRT4, CD6, IL23R, KRT3, MAB21L3, NOX1, GOLGA6B, TPSB2, FAM177B, C11orf16,
HKDC1, SLC11A1, CXCR4, C11orf91, CCDC152, LRRC46, RGS13, RGSL1, CST1, OTC, ADGRA1, S100A14, HSD17B1, C22orf42, LMOD2, SEL1L2, LGALS12, CAPSL, TSPAN19, CPN1, CLEC18B, DRC7, GCNT3, PSG8, LHX9,
CHRNA1, SVOP, EPHA10, CTXN2, SLC17A8, RBM24, DMRT3, NCR3, CFI, FBXO39, NEUROD2, SOST, PSORS1C1, CHRM4, RNF222, LAMP3, ANKRD2, SLC28A1, DSPP, PRDX1, MSLN, LY6G5C, PADI4, PRG2, DCST1,
KCTD4, LANCL3, OXER1, PLGLB2, EPO, LRRC32, STMND1, PRSS21, KIF4B, DHRS3, HRG, CARD9, MAN1A2, SGPL1, UQCC1, GCC1, PUDP, BEX3, HTR2B, TMEM256, TRIM52, RNF152, LRCH1, GPR39, AKAP11,
NIPSNAP2, TMEM65, KASH5, TMEM35A, SPATA9, CEP44, KCP, GRAMD1C, CFAP96, ADI1, SLC26A4, COX6B1, ZNF451, MORF4L1, C22orf23, ERICH5, OAZ3, C1orf56, ARL4A, LEO1, NUP93, PGRMC1, SLC25A53, SGO1, HMGXB4,
PLEKHM1, AP3B1, NNT, YWHAQ, CTU2, TXNDC17, DPP9, QDPR, WDR83OS, ID2, ZMYM1, SYNE2, KLHL12, ZWILCH, TMEM116, HMCES, CA4, ANAPC7, POLR2F, RENBP, MPP1

Decreased expression (107):
- DKKL1 (dickkopf like acrosomal protein 1)
- NTF4 (neurotrophin 4)
- NWD2 (NACHT and WD repeat domain containing 2)
- NHLH1 (nescient helix-loop-helix 1)
- CAPN6 (calpain 6)
- BBOF1 (basal body orientation factor 1)
- TMEM205 (transmembrane protein 205)
- IL18BP (interleukin 18 binding protein)
- TBCD (tubulin folding cofactor D)
- SYNPO2L (synaptopodin 2 like)
- TMEM86B (transmembrane protein 86B)
- MYD88 (MYD88 innate immune signal transduction adaptor)
- ADGB (androglobin)
- B3GALT2 (beta-1,3-galactosyltransferase 2)
- HPGD (15-hydroxyprostaglandin dehydrogenase)
- ABCC9 (ATP binding cassette subfamily C member 9)
- CHAD (chondroadherin)
- AKAP14 (A-kinase anchoring protein 14)
- NAPSA (napsin A aspartic peptidase)
- JOSD2 (Josephin domain containing 2)
- PVALEF (parvalbumin like EF-hand containing)
- CCER2 (coiled-coil glutamate rich protein 2)
- KCND3 (potassium voltage-gated channel subfamily D member 3)
- HSH2D (hematopoietic SH2 domain containing)
- ACE2 (angiotensin converting enzyme 2)
- PCDHGC3 (protocadherin gamma subfamily C, 3)
- LGSN (lengsin, lens protein with glutamine synthetase domain)
- CCR6 (C-C motif chemokine receptor 6)
- PRB4 (proline rich protein BstNI subfamily 4)
- COX7A1 (cytochrome c oxidase subunit 7A1)
- GJA9 (gap junction protein alpha 9)
- HRH4 (histamine receptor H4)
- TLCD2 (TLC domain containing 2)
- ACSS1 (acyl-CoA synthetase short chain family member 1)
- EDN1 (endothelin 1)
- PDK4 (pyruvate dehydrogenase kinase 4)
- CALR3 (calreticulin 3)
- LOXHD1 (lipoxygenase homology PLAT domains 1)
- AMN (amnion associated transmembrane protein)
- CCDC78 (coiled-coil domain containing 78)
- ECE2 (endothelin converting enzyme 2)
- ADRA2A (adrenoceptor alpha 2A)
- SYNM (synemin)
- GEM (GTP binding protein overexpressed in skeletal muscle)
- ST8SIA1 (ST8 alpha-N-acetyl-neuraminide alpha-2,8-sialyltransferase 1)
- LIMS2 (LIM zinc finger domain containing 2)
- HSPBAP1 (HSPB1 associated protein 1)
- FUT9 (fucosyltransferase 9)
- KIF21A (kinesin family member 21A)
- ODAD2 (outer dynein arm docking complex subunit 2)
- GIGYF2 (GRB10 interacting GYF protein 2)
- TMEFF1 (transmembrane protein with EGF like and two follistatin like domains 1)
- FXR2 (FMR1 autosomal homolog 2)
- ARMCX3 (armadillo repeat containing X-linked 3)
- ABL1 (ABL proto-oncogene 1, non-receptor tyrosine kinase)
- DTX4 (deltex E3 ubiquitin ligase 4)
- INSL6 (insulin like 6)
- SAP25 (Sin3A associated protein 25)
- YKT6 (YKT6 vesicular SNARE protein)
- ST6GALNAC6 (ST6 N-acetylgalactosaminide alpha-2,6-sialyltransferase 6)
- TRMT13 (tRNA methyltransferase 13)
- GALNT7 (polypeptide N-acetylgalactosaminyltransferase 7)
- NPY5R (neuropeptide Y receptor Y5)
- CDK9 (cyclin dependent kinase 9)
- NUP58 (nucleoporin 58)
- SLC4A10 (solute carrier family 4 member 10)
- ZNF70 (zinc finger protein 70)
- DYNC2H1 (dynein cytoplasmic 2 heavy chain 1)
- UTP6 (UTP6 small subunit processome component)
- USP54 (ubiquitin specific peptidase 54)
- PRKACA (protein kinase cAMP-activated catalytic subunit alpha)
- TYW3 (tRNA-yW synthesizing protein 3 homolog)
- MYO9B (myosin IXB)
- GNMT (glycine N-methyltransferase)
- NLRC4 (NLR family CARD domain containing 4)
- NINL (ninein like)
- TRIM4 (tripartite motif containing 4)
- CDC16 (cell division cycle 16)
- ZNF232 (zinc finger protein 232)
- TPT1 (tumor protein, translationally-controlled 1)
- SRPK2 (SRSF protein kinase 2)
- HOMEZ (homeobox and leucine zipper encoding)
- PPP1R36 (protein phosphatase 1 regulatory subunit 36)
- DPP8 (dipeptidyl peptidase 8)
- KCTD19 (potassium channel tetramerization domain containing 19)
- MCMBP (minichromosome maintenance complex binding protein)
- SMAD5 (SMAD family member 5)
- SLC7A6 (solute carrier family 7 member 6)
- USP7 (ubiquitin specific peptidase 7)
- SYT12 (synaptotagmin 12)
- TOMM34 (translocase of outer mitochondrial membrane 34)
- H4C8 (H4 clustered histone 8)
- ZRSR2 (zinc finger CCCH-type, RNA binding motif and serine/arginine rich 2)
- SLC35C1 (solute carrier family 35 member C1)
- NOS3 (nitric oxide synthase 3)
- ZBTB20 (zinc finger and BTB domain containing 20)
- MAPK9 (mitogen-activated protein kinase 9)
- NUTM1 (NUT midline carcinoma family member 1)
- MAP1A (microtubule associated protein 1A)
- CCNQ (cyclin Q)
- FIP1L1 (factor interacting with PAPOLA and CPSF1)
- UTF1 (undifferentiated embryonic cell transcription factor 1)
- IQCE (IQ motif containing E)
- ZCCHC8 (zinc finger CCHC-type containing 8)
- GTF2H2C (GTF2H2 family member C)
- CENATAC (centrosomal AT-AC splicing factor)
- ACAP1 (ArfGAP with coiled-coil, ankyrin repeat and PH domains 1)
